# Liver RNA M15 Module (Midnightblue) PMID26900923

Organism: Mus musculus
Source: Enrichr library HDSigDB Mouse 2021
Set type: gene signatures collected for Huntington's disease research
Resource: https://www.hdinhd.org/

Genes (205):
Aasdhppt Abcg2 Acer3 Acp5 Actl6a Actr2 Acyp2 Akirin2 Anapc16 Api5 Arfip1 Arglu1 Arl8b Arpc2 Arpc5l Arpp19 Aven B3galnt2 Bod1 C1galt1c1 Caap1 Ccdc47 Ccnl2 Cct4 Cct8
Cdc123 Cdc45 Cdc50a Cenpk Cfhr1 Chtop Cinp Cisd2 Clns1a Cmpk1 Creld1 Crp Csrp2 Cul2 Dcun1d5 Derl2 Dhrs11 Dnajc2 Dnajc21 Dph3 Dpm1 E2f5 Eapp Eef1e1 Eif2s2
Eif4a1 Eif5b Elavl1 Eloc Emc6 Emc7 Erp44 Fam162a Fgfr1op2 Gc Gemin6 Gfer Gon7 Gps1 Grtp1 Gstp1 Gtf2b Gtf3c6 Hacd1 Haus3 Hdac2 Hint1 Hnrnpa2b1 Hnrnpab Ier3ip1
Igsf5 Jtb Kat8 Katnbl1 Kctd6 Kras Lamtor3 Lrrfip2 Lsm1 Lsm12 Macrod2 Mapkapk5 Med21 Med7 Memo1 Metap2 Mob4 Mrpl18 Mrpl20 Mrpl39 Mrps22 Mrto4 Mterf3 Mtmr7 Naa15
Nap1l1 Ndufab1 Ndufaf6 Nipsnap3b Nop10 Nprl2 Orc4 Pa2g4 Paip2 Pak1ip1 Pcnp Pdhb Pex13 Pigf Plaa Pole3 Pole4 Polr1d Ppp2ca Prmt3 Proca1 Psmd12 Psmd5 Psmd6 Ptges3
Rab18 Rab8a Rabif Ranbp9 Rbx1 Rchy1 Rdh10 Rer1 Rheb Rnf217 Rpf1 Rpp40 Rsl1d1 Rsl24d1 Rtn3 Rtraf Sar1b Sarnp Sdf2 Sdhaf3 Sec11a Set Setd6 Sgpp1 Sh3bgrl
Slc18a2 Slc35a1 Smim10l1 Snrpa1 Snrpd3 Spryd7 Srp9 Srsf10 Srsf2 Srsf6 Stk38 Syncrip Taf10 Taf12 Taf13 Taf9 Tcp1 Tdrd3 Thoc7 Timmdc1 Tiprl Tm9sf2 Tmed2 Tmed4 Tmem59
Tmem70 Tpst1 Trappc3 Tsg101 Ttc1 Txndc12 Uba3 Ubb Ubc Ube2a Ube2k Ube2w Uchl5 Ufd1 Unc50 Utp18 Vapa Vma12 Vma22 Yars2 Ybx1 Ywhab Ywhae Ywhaq Ywhaz
Zc3h15 Zcrb1 Zdhhc6 Znrf1 Zranb2

Study: PMID:26900923
